Organism: Mus musculus
Source: Enrichr library RNAseq Automatic GEO Signatures Mouse
Set type: genes differentially expressed between conditions of a GEO RNA-seq study

Up-regulated or higher (250):
Stmn1, Bub1b, Pilrb2, Cdc45, Vim, Nmral1, Kif3b, Alad, Zc3h12d, H2bc12, Dclk2, Actr3b, Lamc1, Mapre2, 6430571L13Rik, Tnfrsf4, Ndst1, S100a13, H2bc11, Ppfibp1, Ube2s, Cd69, Rxra, Socs2, Gpc1,
Amfr, Gm43302, Ebi3, Ppp2r3a, Fzd6, Xxylt1, Mcm5, Fabp5, Ikzf3, St3gal2, Chaf1a, Gpx8, H1f5, Capn5, Gpld1, Penk, Ccr8, Ccr2, H4c12, Sh3bgrl2, Ggt7, Erich3, Agpat4, Haspin, Frmd4b,
Ryk, E2f3, Gpr55, Dna2, Fsd1l, Nabp1, Atp2b4, Cish, Erich2, Cobll1, Cyb5a, Ppp3cc, Pglyrp1, Cd74, Cela1, Prdm1, Ptpn13, Jaml, Bmp7, Mfge8, Tirap, Ctla4, H4c2, Lmnb1, Pole,
Mki67, Pclaf, Fasl, Mapk6, Adgrg5, Nfil3, Nsd2, Ighd, Ttc21a, Serinc5, Oit3, Rai14, Lag3, Tmem45a, Pkm, Il1rl1, Alms1, Acot7, Myo1f, Mcm10, Mcm3, Pkdcc, Cpe, Slc43a1, Rapgef5,
Dtl, Snx25, Id2, Iglc1, Atp6v1g3, Cdc6, Sema4d, Neb, Sgk1, Trp73, Irf8, CR936839.1, H1f3, Hemk1, Bend5, Itgae, Pik3ap1, Got1, Plac8, Arl5a, Il1r1, Il2ra, Fntb, Chd7, Bmpr1a,
Samd3, Tafa3, Casp3, Txlnb, Afdn, Ankrd55, Ppm1l, Myl4, Slc16a6, Cd2, Clcn5, Klk1b27, B4galnt4, Ccs, Fgl2, Diaph3, Edaradd, Il7r, Sypl1, Ralgds, Entpd1, Cenpv, Igsf23, C1qtnf6, Fignl1,
Tigit, Bscl2, Cysltr1, Slamf6, Rnf32, Arnt2, Snx9, Fn1, Tex2, Gramd2b, Abhd17c, Tube1, Lig1, Macir, Tnfrsf1b, Ahcyl, Ttc39c, Cers6, Pdcd1lg2, Ighm, H3c11, Rundc3a, Cdc25b, Lsr, Txndc5,
Lama5, Atp1a1, Xbp1, H3c10, B4galt4, Rrm2, Mybl2, Dsg2, Adam19, Rpap3, Ahcy, Uhrf1, Ccdc88a, Cass4, Tspan5, Myb, Il12rb1, Ormdl3, H1f0, Tex15, Lgmn, Ei24, Sema7a, Il2rb, H3c15,
Esm1, Tpx2, 4933430I17Rik, Itpk1, Plp2, Kntc1, Mark1, Spef2, Ccdc102a, Rln3, Fosl2, Gpt2, Tnip3, Ctsa, Gng3, Egln3, Cttn, Ptpa, Aldh3a1, Trib2, Col23a1, Cdk6, Ubl3, Trib1, Adk,
Dennd5a, Pld3, Itga2, Icos, Sft2d2, Vmp1, Ergic1, Eomes, H3c3, Trpm4, Csf1, Dap, N4bp1, Rsu1, Malt1, Dusp5, Trp53i11, Gzmb, Myo6, Gm43802, Il10, Src, Dab2ip, Ppp1r3b, Gm2a

Down-regulated or lower (250):
Ccdc107, Tle1, Rbm12b1, Rnf144a, Usp18, Nrn1, Ercc6l2, Slfn8, Ccr6, Prcp, Gprasp1, Hspa1a, Ehbp1, Dnah7a, Trbv13-1, B4galnt1, Pdcd1, Cd28, Vipr1, P2ry10b, Samd9l, Cdc42ep4, Trbv12-1, Rbm12b2, Zfp318,
Phtf2, Gpr174, Gm13123, Gm8696, Cdc42bpa, Tnfrsf25, Igf2r, Trbv4, Scg5, Cd9, Stambpl1, Nlrp1b, Ppm1k, Gucy2g, B3gnt5, Abtb3, 9930111J21Rik1, Degs2, Cyria, Irak3, Zfp280b, Tasor, Psg16, Tspoap1, H2-Ob,
Akap19, Abca5, Zbtb10, Smpdl3a, Smc6, Cdc42ep3, Zdhhc20, Dse, Trps1, Nedd4l, Pla2g4f, Lrrc8a, Cybb, Pck2, Gm14421, Golm1, Galnt10, Wwc2, Dipk1a, Nipal1, Dock11, Pibf1, Phf21a, Clcf1, Slc7a10,
Tdrkh, Gvin-ps6, Gphn, St8sia6, Hgf, Chst15, Apol7e, Hvcn1, Bank1, Arhgap5, Dtx4, Arrb1, Zfp773, Lpar6, Col11a2, Vps37b, Rgs9, Ifit1bl1, Hmgn3, Zfp966, Sema3d, E130308A19Rik, B3gat2, Serpini1, Espn,
Gbp2b, Cpq, Tmtc3, Apbb1ip, Btnl7-ps, Zbtb20, Mib2, Entrep3, Acot6, Gm10123, Cd96, Tspan32, Wnt10a, Spry1, Cep290, Trio, Cd2ap, Mthfr, Ssbp2, Rcn1, Gucy1a1, Serpina9, Snx30, Zfp943, Tox,
Tlr7, Id3, Noxa1, 4930453N24Rik, Map3k19, Zfp975, 9930111J21Rik2, Dstyk, Cd226, Cc2d2b, Teddm3, Fbxl21, Dzip1, Eml6, Rasgrf2, Cyp4f16, Kbtbd8, Jade2, St6galnac3, Jun, Cd72, Agl, Cyth4, Hdac9, Ppp1r15a,
Htr2a, Lyz2, Cd38, Igip, Ptpn12, Stk38, Armc2, Hdgfl3, Pkhd1l1, Btg2, Cnrip1, Slc30a7, Tasor2, Sorcs2, Ugcg, Dnase1l2, Esr1, Klf2, Nxpe3, St8sia4, Ptpn5, Pecam1, Zfp970, Card6, Rec8,
Prg4, Zfp72, Ramp1, Pard6g, Ttc28, Zfp994, Tbc1d4, Evl, Rps3a1, Zc3h12c, Btc, 2510009E07Rik, Arhgef5, Smad1, Capn3, Ccdc50, Parp8, Cmah, Nfix, Gvin4, Ptger2, Cerkl, Trbv2, Neurl3, Qser1,
Zfp950, Cd55, Slfn1, Ddx60, Fam78a, Ldlr, Arhgef10l, Itgb8, Tnfsf14, Hspa1b, Aven, Zfp946, Pam, Dmd, Rnf122, Asap1, Arhgap20, Gprc5b, Paip2b, Lhfpl1, Rel, Rab3ip, Zfp267, Arc, Mob3b,
Ptpdc1, Dnajc6, Mars2, Itga4, Sesn1, Zfp36l1, Tmem121b, Gm11346, Axl, Clec2d, Inpp5f, Nrp1, Psme2b, Sesn3, Eml5, Fbxo10, Gsta4, GM28048, Afap1, Zfp1009, Eya2, Synpo, Rasgrp2, Lclat1, Lax1

Gene list: Β-Catenin Epigenetically Ibd Dysplasia GSE139960 1
Study: GSE139960
